# CPC006 WSUDLCL2 6H-niclosamide-10.0

Organism: Homo sapiens
Source: Enrichr library LINCS L1000 Chem Pert
Set type: genes differentially expressed after treatment with a drug or compound
Resource: https://clue.io/

Up-regulated or higher (72):
PTMA, CD40, HOOK2, AK2, DCUN1D4, CYP2R1, TUBB6, TRIM13, IL22RA1, GYS1, BCL2L14, ADSL, JUN, ASRGL1, CCDC30, C2CD5, TRIB3, CDH3, ANPEP, FBXO9, MAIP1, ARID5B, UBE2C, COX11, ADAM10,
EPOR, CGREF1, AKR1A1, IMPG1, DAPK1, COA1, HNRNPH2, MVB12B, IFT81, ASGR1, INHBE, EGFR, PTBP2, SLC29A1, DENR, C5, NPHS1, LHFPL6, HOXA2, CDHR1, SPINK2, IFT122, PDE4DIP, GAP43, RAB27A,
NPR1, CDC14A, DYNC2LI1, ERLIN1, DDX31, DEFB1, SPPL2B, AKIRIN2-AS1, ACTG1, PPP1R14B, DENND1C, CLN5, SRC, NOTCH1, CYP2J2, L1TD1, DBH, ITGA4, CCL25, GRHPR, KCNK1, ADH5

Down-regulated or lower (68):
ITPR2 DPY19L2P2 DSG2 CDK7 DSC3 FBN1 CENPS GRAMD4 PRKD3 DNTTIP2 EIF4EBP1 ANO10 GART APMAP AAK1 KAZALD1 RASGRF1 EIF4B STX1A GABRR2 STX4 DAG1 COL4A3 CHMP6 DRAM1
CMA1 CDKN2A LINC00574 HNRNPL HSPH1 MSH6 SMNDC1 DNPH1 IL16 CNOT4 KLK13 MELK EML3 BCL7A RAB11FIP2 ANXA11 NPY ENPP1 LHX1 C6orf62 TADA3 IGHM WASHC3 RUSF1 HFE
NRF1 NCK2 ITSN1 LPGAT1 KDM4C ZWINT GBP1 GPRC5B CDC14B SPEN IFNA2 ABHD2 HSPG2 DPP6 KNOP1 HLA-DRA APBA2 CETN3
